Organism: Homo sapiens
Source: Harmonizome dataset CMAP Signatures of Differentially Expressed Genes for Small Molecules
Set type: small molecule perturbation
Association: gene-small molecule associations by differential expression of gene following small molecule perturbation
Measurement: gene expression by microarray

Increased expression (100):
ADPRM, ALDOB, ANP32A, AP2B1, APOC1, ARHGDIA, ARID3B, ASAP1-IT1, ATP11A, ATP7A, B4GALT6, BAG4, BCL2L11, BRCA2, BRD3OS, BTBD7, CALM1, CASP1, CEP350, CGREF1, CHST7, CNOT4, CTTN, DGAT1, DHX34,
DNAJB12, DYRK3, E2F4, EDNRB, ETAA1, FAM174B, FHL1, FKBP10, GK, GNG7, GPR107, GPR137, GPRASP1, GSDMB, HK2, HSPA4, IFT74, ITPR1, LIN7B, LMNB1, MAPK8, MAST2, MCM3AP, MDM2, MED25,
METTL16, MFAP3, MTA2, MTHFR, NCALD, NCAPH2, NCS1, NEK1, NMT1, NR4A2, PARD6B, PCNX1, PLCB1, PML, PPP3R1, PRB1, PTGES, PVT1, QPCTL, RAB28, RAD51B, RAD52, RBBP9, RER1, RNF126P1,
RNF43, S100A8, SCAMP1, SCAPER, SDHB, SKI, SLC35E2A, SMPDL3A, SPINK5, SPOCK2, SPON1, STAT1, STK17B, STX1A, STX7, TANC2, TK2, TRMT13, TSC22D4, TTLL5, UST, ZFPL1, ZFYVE9, ZNF227, ZNF350

Decreased expression (100):
- TRMT2B (tRNA methyltransferase 2B)
- ALPK1 (alpha kinase 1)
- ALKBH4 (alkB homolog 4, lysine demethylase)
- QSOX1 (quiescin sulfhydryl oxidase 1)
- CCDC85C (coiled-coil domain containing 85C)
- ZNF510 (zinc finger protein 510)
- VASH1 (vasohibin 1)
- MAN2C1 (mannosidase alpha class 2C member 1)
- LYRM9 (LYR motif containing 9)
- FLRT3 (fibronectin leucine rich transmembrane protein 3)
- MYO1D (myosin ID)
- KLHL12 (kelch like family member 12)
- CLUHP3 (CLUH pseudogene 3)
- STAG3L1 (STAG3 cohesin complex component like 1 (pseudogene))
- EHD3 (EH domain containing 3)
- CRYBG3 (crystallin beta-gamma domain containing 3)
- PLA2G10 (phospholipase A2 group X)
- TRAPPC14 (trafficking protein particle complex subunit 14)
- EPPK1 (epiplakin 1)
- DCUN1D2 (defective in cullin neddylation 1 domain containing 2)
- ASB8 (ankyrin repeat and SOCS box containing 8)
- PTPRU (protein tyrosine phosphatase receptor type U)
- ZNF611 (zinc finger protein 611)
- LOC202181
- GSTA4 (glutathione S-transferase alpha 4)
- ERCC4 (ERCC excision repair 4, endonuclease catalytic subunit)
- CIC (capicua transcriptional repressor)
- MBTD1 (mbt domain containing 1)
- CDC42BPB (CDC42 binding protein kinase beta)
- ERF (ETS2 repressor factor)
- FBRS (fibrosin)
- C14orf132 (chromosome 14 open reading frame 132)
- RFWD3 (ring finger and WD repeat domain 3)
- RALGPS2 (Ral GEF with PH domain and SH3 binding motif 2)
- ZNF408 (zinc finger protein 408)
- LAMB3 (laminin subunit beta 3)
- SEMA4D (semaphorin 4D)
- DCAF10 (DDB1 and CUL4 associated factor 10)
- C11orf68 (chromosome 11 open reading frame 68)
- SPINK4 (serine peptidase inhibitor Kazal type 4)
- MAP3K6 (mitogen-activated protein kinase kinase kinase 6)
- MITF (melanocyte inducing transcription factor)
- PIK3R2 (phosphoinositide-3-kinase regulatory subunit 2)
- PCSK7 (proprotein convertase subtilisin/kexin type 7)
- MFAP2 (microfibril associated protein 2)
- CNNM1 (cyclin and CBS domain divalent metal cation transport mediator 1)
- FLCN (folliculin)
- TINF2 (TERF1 interacting nuclear factor 2)
- QTRT1 (queuine tRNA-ribosyltransferase catalytic subunit 1)
- FBXW12 (F-box and WD repeat domain containing 12)
- GTF2H3 (general transcription factor IIH subunit 3)
- GINS4 (GINS complex subunit 4)
- XRCC2 (X-ray repair cross complementing 2)
- GUSBP3 (GUSB pseudogene 3)
- WDR91 (WD repeat domain 91)
- ADAT1 (adenosine deaminase tRNA specific 1)
- TNS2 (tensin 2)
- GLS2 (glutaminase 2)
- RIBC2 (RIB43A domain with coiled-coils 2)
- RPAP2 (RNA polymerase II associated protein 2)
- ZNF778 (zinc finger protein 778)
- TRIM16 (tripartite motif containing 16)
- RNF31 (ring finger protein 31)
- DVL1 (dishevelled segment polarity protein 1)
- PLCB3 (phospholipase C beta 3)
- CLCN5 (Cl-/H+ antiporter 5)
- ZNF652 (zinc finger protein 652)
- CEP97 (centrosomal protein 97)
- KPNA4 (karyopherin subunit alpha 4)
- SNHG20 (small nucleolar RNA host gene 20)
- SUZ12P1 (SUZ12 pseudogene 1)
- GRAMD4 (GRAM domain containing 4)
- PHACTR4 (phosphatase and actin regulator 4)
- FER (FER tyrosine kinase)
- SCAMP4 (secretory carrier membrane protein 4)
- DNAL4 (dynein axonemal light chain 4)
- ALDOC (aldolase, fructose-bisphosphate C)
- PIP5K1C (phosphatidylinositol-4-phosphate 5-kinase type 1 gamma)
- DFFB (DNA fragmentation factor subunit beta)
- ZNF394 (zinc finger protein 394)
- ABHD18 (abhydrolase domain containing 18)
- KIF3B (kinesin family member 3B)
- BRD9 (bromodomain containing 9)
- ANXA2P3 (annexin A2 pseudogene 3)
- SEZ6L2 (seizure related 6 homolog like 2)
- CYP27B1 (cytochrome P450 family 27 subfamily B member 1)
- XYLT2 (xylosyltransferase 2)
- MPP3 (MAGUK p55 scaffold protein 3)
- SLC9A2 (solute carrier family 9 member A2)
- ZFP69B (ZFP69 zinc finger protein B)
- OR7E47P (olfactory receptor family 7 subfamily E member 47 pseudogene)
- FSTL3 (follistatin like 3)
- OGDH (oxoglutarate dehydrogenase)
- GMIP (GEM interacting protein)
- BBC3 (BCL2 binding component 3)
- NRSN2 (neurensin 2)
- SIDT1 (SID1 transmembrane family member 1)
- AKIRIN1 (akirin 1)
- HOXC11 (homeobox C11)
- ANKZF1 (ankyrin repeat and zinc finger peptidyl tRNA hydrolase 1)

Set: isoxicam-1698
